Organism: Homo sapiens
Source: Harmonizome dataset Tahoe Therapeutics Tahoe 100M Perturbation Atlas
Set type: drug perturbation
Association: gene-drug perturbation associations by differential expression of gene following drug perturbation
Measurement: gene expression by RNA-seq

Increased expression (100):
- VCL (vinculin)
- TLE4 (TLE family member 4, transcriptional corepressor)
- ZSWIM6 (zinc finger SWIM-type containing 6)
- LGR5 (leucine rich repeat containing G protein-coupled receptor 5)
- FMN1 (formin 1)
- HSP90AA1 (heat shock protein 90 alpha family class A member 1)
- EGR1 (early growth response 1)
- EXT1 (exostosin glycosyltransferase 1)
- GLCCI1 (glucocorticoid induced 1)
- FAM107B (family with sequence similarity 107 member B)
- SLIT2 (slit guidance ligand 2)
- PSD3 (pleckstrin and Sec7 domain containing 3)
- DSCAM (DS cell adhesion molecule)
- RPL23 (ribosomal protein L23)
- TPM1 (tropomyosin 1)
- GAPDH (glyceraldehyde-3-phosphate dehydrogenase)
- CENPF (centromere protein F)
- ARID5B (AT-rich interaction domain 5B)
- AFF4 (ALF transcription elongation factor 4)
- TIMP3 (TIMP metallopeptidase inhibitor 3)
- INTS6 (integrator complex subunit 6)
- NFKB1 (nuclear factor kappa B subunit 1)
- ARIH1 (ariadne RBR E3 ubiquitin protein ligase 1)
- STK38L (serine/threonine kinase 38 like)
- PNRC1 (proline rich nuclear receptor coactivator 1)
- NR4A3 (nuclear receptor subfamily 4 group A member 3)
- KLF7 (KLF transcription factor 7)
- PDE3A (phosphodiesterase 3A)
- THBS1 (thrombospondin 1)
- COL4A1 (collagen type IV alpha 1 chain)
- PACS1 (phosphofurin acidic cluster sorting protein 1)
- HSP90AB1 (heat shock protein 90 alpha family class B member 1)
- JARID2 (jumonji and AT-rich interaction domain containing 2)
- SLITRK6 (SLIT and NTRK like family member 6)
- TPST1 (tyrosylprotein sulfotransferase 1)
- ZBTB20 (zinc finger and BTB domain containing 20)
- MYO1E (myosin IE)
- GPBP1 (GC-rich promoter binding protein 1)
- TMTC2 (transmembrane O-mannosyltransferase targeting cadherins 2)
- RPL7 (ribosomal protein L7)
- PCDH7 (protocadherin 7)
- ITPRID2 (ITPR interacting domain containing 2)
- NFKBIZ (NFKB inhibitor zeta)
- ADAMTS1 (ADAM metallopeptidase with thrombospondin type 1 motif 1)
- PFKFB4 (6-phosphofructo-2-kinase/fructose-2,6-biphosphatase 4)
- CTNNB1 (catenin beta 1)
- FNDC3A (fibronectin type III domain containing 3A)
- CTNND1 (catenin delta 1)
- HOMER1 (homer scaffold protein 1)
- B2M (beta-2-microglobulin)
- ANKRD12 (ankyrin repeat domain 12)
- SIK3 (SIK family kinase 3)
- NPAS2 (neuronal PAS domain protein 2)
- CALD1 (caldesmon 1)
- LOC102724023 (glutamine amidotransferase class 1 domain containing 3B)
- RBPJ (recombination signal binding protein for immunoglobulin kappa J region)
- NFE2L2 (NFE2 like bZIP transcription factor 2)
- FERMT2 (FERM domain containing kindlin 2)
- BRD2 (bromodomain containing 2)
- PDE10A (phosphodiesterase 10A)
- SIK2 (salt inducible kinase 2)
- CNOT1 (CCR4-NOT transcription complex subunit 1)
- FER (FER tyrosine kinase)
- LMNA (lamin A/C)
- DIPK2A (divergent protein kinase domain 2A)
- EIF1 (eukaryotic translation initiation factor 1)
- FOS (Fos proto-oncogene, AP-1 transcription factor subunit)
- TIMP2 (TIMP metallopeptidase inhibitor 2)
- PELO (pelota mRNA surveillance and ribosome rescue factor)
- PDLIM5 (PDZ and LIM domain 5)
- PEAK1 (pseudopodium enriched atypical kinase 1)
- DST (dystonin)
- BNIP3 (BCL2 interacting protein 3)
- SENP6 (SUMO specific peptidase 6)
- MYCN (MYCN proto-oncogene, bHLH transcription factor)
- NCOA7 (nuclear receptor coactivator 7)
- PPP1R12B (protein phosphatase 1 regulatory subunit 12B)
- CEMIP2 (cell migration inducing hyaluronidase 2)
- PTPRE (protein tyrosine phosphatase receptor type E)
- OXSR1 (oxidative stress responsive kinase 1)
- ARHGAP24 (Rho GTPase activating protein 24)
- PDIA6 (protein disulfide isomerase family A member 6)
- RPS20 (ribosomal protein S20)
- ATP5F1B (ATP synthase F1 subunit beta)
- BPTF (bromodomain PHD finger transcription factor)
- RBM33 (RNA binding motif protein 33)
- MAN1A1 (mannosidase alpha class 1A member 1)
- SUPT6H (SPT6 homolog, histone chaperone and transcription elongation factor)
- NSUN6 (NOP2/Sun RNA methyltransferase 6)
- SMCHD1 (structural maintenance of chromosomes flexible hinge domain containing 1)
- HNRNPK (heterogeneous nuclear ribonucleoprotein K)
- ZKSCAN1 (zinc finger with KRAB and SCAN domains 1)
- SEPTIN7 (septin 7)
- LPP (LIM domain containing preferred translocation partner in lipoma)
- MAP3K1 (mitogen-activated protein kinase kinase kinase 1)
- FOXO3 (forkhead box O3)
- THSD4 (thrombospondin type 1 domain containing 4)
- NFE2L1 (NFE2 like bZIP transcription factor 1)
- AKAP9 (A-kinase anchoring protein 9)
- UHMK1 (U2AF homology motif kinase 1)

Decreased expression (100):
DDX1, IGF2, NRG1, PTMA, REV3L, LPIN1, USP34, KPNB1, RPTOR, TRIO, RPS6KC1, AOPEP, SMARCC1, CEP95, RPL26, GNAS, SLC8A1, USP3, CCND1, SPAG9, RPS6, TRIB2, VIM, BICD1, DNAH14,
DDX5, HSPA5, JMJD1C, LDHB, B3GALT1, WSB1, DLC1, TPT1, HILPDA, NREP, FHIT, MATR3, RBM26, TM9SF3, ANKRD11, ARPC2, CADM2, WDR45B, UBE2D3, LMAN1, EIF3A, CSDE1, RPS17, MSI2, AKAP13,
PARD3, CTDSPL2, RPS16, MIB1, TTC3, HIF1A, DYM, TMSB10, NALF1, ASPH, FNBP4, KCNQ5, KTN1, ARID4B, ZC3H15, FOXK2, SCG2, NUCKS1, NAP1L1, PRPF40A, PUM2, ASAP1, ANGPT1, P4HB, PDCD6IP,
TENM3, AFDN, TCERG1, SSR3, FKBP1A, GRIK5, KLHL13, HNRNPA3, CYFIP1, PICALM, RPL38, ESCO1, PTPRD, PSMA7, RPS24, HMGA2, MAPKAP1, WWC2, ACBD3, IGF2BP3, IARS1, SLC25A5, KHDRBS1, ZNF804A, COL3A1

Set: Pimitespib_CHP-212
Pimitespib perturbation in CHP-212 cell line (Tahoe Therapeutics)
